Compound: pentolonium
Species: Homo sapiens
Database: DSigDB
Evidence: expression signature from Connectivity Map microarrays

Down in HL60 cells (1):
APP

Up in MCF7 cells (1):
- SCAMP1 (secretory carrier membrane protein 1)

Up in PC3 cells (1):
S100A8
